Organism: Homo sapiens
Source: Enrichr library L1000 Kinase and GPCR Perturbations
Set type: genes differentially expressed after knockdown, knockout, mutation or overexpression of the named gene
Resource: https://clue.io/

Up-regulated or higher (300):
GNAI1, ETV6, RPL6, AGAP2, ZKSCAN1, PFKFB1, TNS4, WTAP, SASH3, GP1BB, CXCL2, ENPP4, NSA2, FBXL4, ACIN1, STAB2, MTR, HOXA5, IL3RA, UCP1, PIM2, PTEN, VCPIP1, OTUD4, PIP5K1A,
CEND1, ZNF460, SNHG20, KRT9, TRPV4, DCAF6, ARR3, SIKE1, HINFP, VAX2, TCOF1, WDR25, PJA1, NDST1, CCDC40, RBBP9, EFNB1, GABRR2, EIF4A2, TMEM248, PEX16, RHCE, SCFD1, OGFOD1, GID8,
WHRN, ZKSCAN5, TMPRSS5, HPCA, CFLAR, TAF1, ALAD, SMARCA5, RAB6A, OR2H2, SCTR, PRKAR2B, DTX2P1-UPK3BP1-PMS2P11, LOC100134713, SOCS3, CFAP410, MC2R, MAP4K3, SQSTM1, PAX9, ACKR5, NSDHL, ELOVL5, CDK6, C10orf95,
TTLL3, SRRM2, TASL, PLIN1, RPL37, GOLGA8A, MYL7, COPS8, PATZ1, DBH, KSR1, IDI1, FOS, POLE2, ANKRD17, SPECC1L, PTGS2, PPAN, LAGE3, RUNX1, RUNX2, ZNF324B, LINC01565, LTF, ARF3,
LTB4R2, MICAL2, NEIL1, CERS6, MYBPC3, HOXD1, ULK2, TSPOAP1, KHDC4, AAR2, DENND4B, GOLGA8B, NUP62, LOC339290, EDN2, MTMR12, TNFSF15, ZNF205, HOXA7, HES2, PARP6, TNXB, GGTLC2, DLX5, GHR,
GPR157, PIGL, VPS39, ACTR5, NFKBIL1, EVI5, SUPT7L, FXYD7, CSNK1E, WDR19, NGLY1, POM121, RAB11FIP2, MAFK, PHOX2A, ZNF302, MIS12, TOX, ZNF500, BSPRY, YBX2, DENND6B, KLK8, GPR162, SEMA7A,
ATP6V1D, ANKMY1, PHF20, VGF, HOXD9, LMAN1L, TCP11L1, ZCCHC8, IL16, FAM168B, ARHGAP25, TTC38, CIB2, SIN3B, ATXN10, FBXL8, CPSF4, KLK7, NGF, SYT12, NUDT3, HCRTR1, NBR2, CCDC69, GRM4,
ACTA2, CACNB4, IBTK, NCAN, MAST3, TAOK2, ADCY1, TMEM254, KDM4C, ZMIZ1, BCL2, PISD, MRPL39, H2AC14, TINF2, PTCD2, NLGN4Y, ABCD1, NME8, ACSM1, ARSD, SRI, UNC5B, H4C2, EMX1,
INTS3, CARD9, CDH15, LEPR, IFNA17, MYOG, RTF1, CEMP1, EPPK1, SLC12A4, VWA7, CCIN, RAN, SDK2, TRMT1L, FOXRED2, QTGAL, QTMAN, SLF2, AP5Z1, LTB4R, RBP3, CRYGC, MGAT3, TNR,
ZFP2, POLR3B, PTK7, GRAMD2B, MTSS2, CEACAM4, AGRP, STEEP1, TK2, PARP3, TOMM40, MAK, EVX1, SFRP5, CTIF, TBKBP1, MGAT1, ZNF813, TBX2, SLC1A6, RBMS3, VCPKMT, SNCA, MEF2D, LYRM2,
PDS5B, KLHL26, LRRFIP1, KCNJ4, SENP5, NEDD8, THOC1, RALGAPA1, HOXA6, TNFSF11, AP2B1, EED, UGGT2, ATXN2, HRC, H4C5, H2AC4, CES1, DLGAP4, INPP4A, WNT11, LHX1, CDK17, LOC79999, MYBBP1A,
VDAC1, NOP16, ONECUT2, PCDHA3, HOXA3, ZNF484, LOC100131510, ZFP30, MED28, KLF3, ZNF550, ZNF140, UTP25, NEUROD2, N4BP1, GEMIN2, MPPED1, TSHZ2, ZBTB7A, RBM22, INKA2, HIPK2, DNAJB12, FAM50A, CFAP45

Down-regulated or lower (300):
AIM2, MAGEC3, OR7E87P, LMAN2, COMMD9, EIF2AK2, BLK, OR2B6, SLC13A4, L1TD1, ARSB, TMPO, NKX2-2, SMYD5, NUBP2, FCN3, BBS9, TNKS, FBXL6, IFNA8, GGT1, POF1B, HIP1R, COL19A1, TESPA1,
LGALS1, VENTXP1, PKP3, SPO11, MOGS, SLC19A1, PITX1, NPPC, PPARA, TEX12, ULK4, ELAVL2, ZNF41, IMPG2, STAM, FAAP100, GJA9, ELOVL1, NOX3, CUL4A, DGKE, BBS7, ZNF814, MYO16, THPO,
STIM1, HPSE2, GLP2R, FBXW4P1, ZNF407, BAG6, OR2F2, KDM7A, APEH, GRK4, CPN2, ZNF771, RHBDD3, SMAD6, MAGEA5P, HTR7P1, CD1A, INVS, THEM6, CASR, KIF24, RNF24, CYLC1, WNT16, STAMBPL1,
HUS1, AKIRIN2-AS1, OVGP1, SYT13, MAP2K5, TXLNG, ERF, IRF3, IRF1, PI15, PPP1R3A, IFNA2, TSBP1, PDE4D, CCDC70, IFNA10, DRD3, PANX1, MBL1P, ATP2A2, OR2W1, MTMR8, SPRYD7, RNF41, UFD1,
DDR1-DT, ACP5, MTRF1L, LOC51145, GTF3C2, PDE6B, AGTR2, PCBD1, PSMB6, TRGV5, THNSL1, RAPSN, DNAJC11, HERC4, TXNDC15, HNRNPA3P1, DRD1, NEU2, HCFC1, SLC25A31, ARHGAP1, CDK5RAP2, DLGAP1, TFEC, DYM,
FAM13C, CCT6B, ACTMAP, PLAC4, ZNF749, PLA2G3, KCNMB3, HNRNPM, BLOC1S1, SLC33A1, SCN1A, PHLDA2, TLL2, CSPG4, CENPA, QSER1, RFPL3S, PSMD2, HNF1B, EIF2B4, TOE1, GAPDH, PIP5K1C, LDHAL6B, BAIAP2L2,
ZNF174, RBMY2FP, PSME1, FAM186A, ZNF706, SP2, FURIN, EXOC6B, IGH, OCRL, PANK4, LINC00474, GFOD3P, HCG4, CCDC82, LRP5, LAMP2, SLC4A10, NRDE2, PLD2, CELF3, SUCLG2, CGREF1, EXOC2, SLIT1,
RPN1, SEMA4F, SLC25A30, P3H1, PREX2, KCNK13, LRAT, ZNF8, LINC01963, FGL1, CERNA1, NSUN7, RNF32, MGAT4C, TMED5, SPICE1, MAGEC2, FCN2, CPS1-IT1, MRPL44, GAD2, ABCD2, PAPOLB, MSH4, PSMC4,
POU6F1, PAPOLG, GFRA3, UBE2O, GPATCH4, HNRNPA1, NCAPG2, FLRT1, UCKL1, ZNF613, RAB27A, FPR2, URM1, PNLIPRP2, NT5DC2, PXMP2, SALL2, IKBKG, WRNIP1, SCN7A, SGSH, MORC1, KLHDC2, LINC00837, VWA1,
DHX30, SNTB2, CADPS, LIMD1, FASTK, TEF, WDR76, CAMK2G, KCNK15, ANKS1B, CLK3, CUZD1, MKI67, DELEC1, TRPC5, VPS28, TRDMT1, GLRA1, UBASH3A, CATR1, AMH, SEL1L, CORO1B, RNH1, IDI2-AS1,
COLEC10, NIN, ACRV1, ITGAE, CAPN10, IMPA2, SLC25A42, BTD, TOLLIP, SMG7-AS1, RECQL4, CHRNB3, ACADL, SFTPA2, PAX7, CD46, ARHGEF5, RARS2, ZBTB33, REX1BD, MIA2, TIMM50, HCRT, PDE12, TYMS,
PTH, MRPL16, GDF15, KCNJ14, KCTD9, ANTKMT, IGHV5-78, AKAP4, CYB561D2, HS2ST1, ADAM2, SNX29P2, MED14, FKBP8, MYCNOS, LRP1B, RPL3L, ARMCX4, MICU1, MAP3K13, FAM174B, KLF12, CPSF1, KIR2DL2, LGI2

Gene set: TAAR9 knockdown 96h HEPG2
